Gene set: CPC014 NPC 24H-BRD-U33728988-10.0
Species: Homo sapiens
Database: Enrichr library LINCS L1000 Chem Pert
Set type: genes differentially expressed after treatment with a drug or compound
Resource: https://clue.io/

Up-regulated or higher (72):
CSTF2, PSMA2, BTF3, LOC145678, PTMA, PPP6R1, CGGBP1, MCM3, CALML4, TAOK2, TMCO1, NR4A2, KDM5B, ARG2, KRT16, KIF5C, NR0B2, OXSR1, NPM3, H2BC8, TMX1, GAPDH, DCLK1, ZNF395, MAB21L1,
INPP5D, EZR, NHLRC2, ATG9A, CCPG1, AAMDC, DPT, DMWD, MTCL1, NR0B1, PPM1H, NTRK2, AKAP13, MEST, ODR4, COLQ, ERAP1, P4HA2, PLXNB2, NRIP2, GTF2H3, LRPAP1, EGR1, WASHC5, ETAA1,
IL6ST, ELK1, TNFRSF21, BTN3A3, ANK1, ADAMTS7, CSF3R, NPM1, DDX31, EBNA1BP2, DCHS2, BRWD1, CALML3, ALG12, BAZ2A, ZWILCH, NRP1, PRDM2, PRNP, CTRB2, EI24, ARHGAP35

Down-regulated or lower (131):
NAXD RPA1 GABRR2 CHMP2B DLGAP1 CA12 BCL6 CYP1A1 BCAT1 PPP1R14B GPR12 KIFBP ABL1 FLJ11292 CYP2D6 NGRN DNAJC9 C1orf56 CD164 POP4 CNOT4 OSER1 RREB1 H4C4 ARHGAP28
CPNE6 PPP1R13B LINC00574 EDA2R CIZ1 DUSP26 CHKA CCND3 EED CREB1 FH GMNN NPEPL1 APOE CTNNA1 CASP3 IGFBP2 RPS6KA1 CR2 TEDC2 CLPX CENPC ASCL1 CD320 CCL8
CTBS CNTN1 EP400 LAGE3 AKT1 APBB2 FERMT2 PIP4K2B RPL18 SPDL1 NIBAN1 GNB5 TGFBR2 BCL7A MSH6 RNASEH2A RETREG2 NTRK2 RPL39L CRK ACSL5 CHMP6 RRP8 BLCAP SNCA
CDC16 ATP6V0A2 DLGAP4 TJP1 IKBKE NQO2 CBFA2T2 ARL1 REEP4 SSTR3 SACK1E LDAH EPAS1 P2RY2 CRISP3 BATF CLTA CFAP45 HMBS STAT5B KIF14 DYNLL1 FAM149B1 FLAD1 BZW1
PKLR SOX11 PLEKHH3 GABRG2 PTK2 EML3 HSPH1 TLE1 ABCB9 CASQ2 IDS ZNF586 ERBB2 IGHM HSP90B1 CRYBB1 CDK2 ASMT CHRDL1 CLTCL1 APPBP2 PTPRC PDIA6 AJAP1 CALR
SPP1 CHCHD7 SMYD3 PLXNA1 FOLH1 EPHA4
